# BRD-K60076175

Organism: Homo sapiens
Source: Harmonizome dataset LINCS L1000 CMAP Chemical Perturbation Consensus Signatures
Set type: small molecule perturbation
Association: gene-small molecule associations by differential expression of gene following small molecule perturbation
Measurement: gene expression by L1000 assay

Increased expression (291):
CLASRP, LAMA3, TCFL5, BDH1, BAIAP2L2, TRH, CD34, SPAG4, VAV3, SEMA6D, SHB, PTGER2, TFF3, RAB3GAP1, AKAP8L, SLC30A1, GNPDA1, ITGA9, TEC, PLXNA2, IMPA2, OR1E1, SEC61A2, CDH17, SERPINE1,
RCBTB1, METTL8, CTSE, EMD, COL14A1, CEACAM5, TBXA2R, ST18, STX1A, TBXT, CFLAR, TCTN1, PLAGL1, FGFR1, MMP28, SOX4, DLST, SLC18A2, SFTPA2, SPRY1, PJA1, HTR2A, SLCO1A2, BCL6, LAX1,
MAN1A1, PRRG1, LAMC2, ENC1, P2RX4, HSD17B2, PDK1, SFTPB, BMP6, IL20RA, SFTPC, MAPK8IP3, CERS6, GABPB1, TFPI, DNASE1, ANO10, CCL15, RHOBTB1, KAT6A, ABL2, PER3, DNAJC7, FGF7, PELI2,
NPY5R, VPREB1, S100A6, CEACAM21, SDF4, CCL2, ADGRA2, FA2H, CHST1, GUCY2C, SNX29P2, NPIPB3, ECHDC1, GPX2, EXPH5, ESF1, PDZD7, GCNT4, HTR1E, HOXB6, ADAMTS6, IL6, EPCAM, MYO1D, MUC13,
NEAT1, SNRNP70, CLEC11A, MMP19, EML2, PTK2B, SVEP1, AKR1C3, GCM1, IGSF9B, PTGIR, MSL3, MFAP4, EPS8L3, PROCR, UQCRH, SCGB1D1, ABCA12, HGF, PDS5A, FCGR1A, STX18, DIO3, MAPK13, ABCC3,
ZNF701, NDNF, ST3GAL1, MEF2D, SLC20A1, MMP14, DOK4, CD47, AKAP8, POF1B, PRSS12, DNTT, CD200, ZNF224, PRDM5, PMAIP1, SYT13, ZNF835, TSC22D3, PAPPA, HOXB5, EGR3, TSC22D1, RALGPS1, ADCY3,
SOX17, CASK, HNRNPA0, PLCD1, MYO7B, MATN1, CCKAR, PCDHGB6, FMOD, PDAP1, SRRM2, ARSJ, PPP1R12B, TGFBR3, EGFL6, GFM1, WNT2, COL21A1, PLLP, HLX, SETBP1, STK17A, CH25H, VGLL3, AGPS,
NUMB, ACSL5, IL17RA, RNF146, ANKRD40, ADAM15, PIWIL1, DEPDC1B, GDF10, HNRNPA3, KIF17, U2AF2, LRRC37A3, ECT2, WFDC1, CPT2, PLXND1, CTDSPL, TACR1, TMEM51, PRR5L, DUSP6, HMGCS2, SNAPC1, TPH1,
RAB35, CBLC, KCND3, OR1D2, MTO1, ADTRP, GCNT3, POLR2C, PTGIS, HSD11B1, SOCS3, PLEKHG3, CYP1A2, QTRT1, CLEC4E, SLC2A3, USP53, CRAT, PLAUR, ADORA2B, CCNL2, PTPN2, TBX6, MAP2K5, KDM5C,
HEATR1, RNF122, PDE1A, CCNT2, NDUFA10, INPP5B, KIF3B, KLHL27, CARHSP1, PRPF19, RBM41, PTBP2, HAPLN1, FBXW7, CAMK1D, TRAF3IP2, ARL14, CFTR, BDKRB1, NOX1, CLIP3, SLC17A7, GNAI1, ERO1A, METTL13,
FCHO1, AP1G2, PTGS2, EMC2, KIF5A, NUP210, UNC5B, IL18, KIAA0040, CEACAM7, GBF1, P2RX1, GANAB, PIGG, C14orf93, SUGP2, ASPH, TSHB, CEACAM3, PCSK5, ZNF695, OLFML1, TP53TG1, IGF1, CLSTN3,
SLC6A20, PARP1, ELF4, NCKAP1L, LAMA2, PRRC2C, ARMCX5, AHCYL1, SEPTIN9, STYK1, CASP10, WDR7, CYLC2, UBE2K, NIPSNAP3B, LRP5L

Decreased expression (229):
SOX10, BLM, JMJD4, HCLS1, CA14, PITPNC1, SMCO4, PMEL, MRPL49, NXN, SERPINA3, RAD51, NPHS1, RNF5, FAM174B, PRKAR2B, POMT1, ITGB2, RFC3, MYH6, PACC1, TXN2, COTL1, RPL3L, MIS18A,
APOC1, POLR2F, ADIPOR2, DENND2B, EXOSC4, DTNA, HOXA6, ORC3, RMND5B, ARHGDIB, P2RX2, MAN2B1, GRM2, MLANA, HOXB13, CA5A, ZNF106, RSPH14, PFDN1, NLGN3, VPS45, CRNN, KIF18A, NRTN, MYOZ1,
POLR2D, USP13, SCNN1G, CD300C, THBS4, PSMB3, IRX4, NRAP, RBM6, LHX5, ERCC6L, BANF1, PIP4K2B, ROPN1B, ASMT, TRPM8, EPCIP, MCCC2, CADM1, PCGF2, RNF141, TYROBP, DOP1A, TRIB2, WNT6,
CARD9, SLC45A2, TIMM10, GATD3, GDF2, CTAG2, MYBPC1, PTGES3, NINL, CDCA3, SPANXD, FABP5, MEIS2, PRSS23, FSTL1, ST3GAL5, ITPK1, REEP2, POSTN, RNF2, FBXO40, CPVL, KCNJ16, CPAP, ANKRD2,
CRYL1, KRR1, ZBTB10, RNASEH2A, MRPS11, CD83, CTAGE11P, RABL3, TYR, PPIB, PYGM, H1-4, TAF10, CLASP2, PHB2, CD300A, HTR6, MTARC1, HTR1A, KCNC3, SHQ1, SLC7A10, CORO1A, PPP1R2C, NCAPH2,
LANCL2, SEMA6C, DZANK1, TRIM17, DDX25, ZNF208, C22orf46P, URB1, KRT13, CDK8, DHX57, APOC2, ZNF16, HOXA3, SBNO1, TEX11, NELL1, SLC66A2, RND2, SNTG2, SSR2, QRICH1, UBL3, WDR70, SLC2A10,
SLC25A14, ISG15, KRT15, CFAP410, PRKG2, PAX3, TRIM46, CSTF2, TGM4, COX6A2, GUCY2D, SPHK2, CA10, HRK, PPARGC1A, CCDC92, DDX6, PUS7L, SHTN1, SPAM1, LRIT1, MOK, HYDIN, ACHE, KCNN2,
PCDHB11, MINAR1, SPARCL1, RNF8, KCTD3, RAB30, ASTN1, CA5BP1, MS4A6A, NECAB2, POLD1, HOXD13, CD8A, MXRA8, LRRC1, ASB7, FOXB1, RXRG, RAP1B, EXO1, EML1, ENSA, IDI2-AS1, CR2, MRPL23,
S100A5, ACOT7, RWDD2A, CADM4, DCT, SSX3, LST1, SNX10, RAD51AP1, NUDT15, PDE8B, NT5C3A, PSME1, CD86, FOXE3, NSD1, NUDT1, ENO3, BCL7A, GDF11, SPATS2, MRPL44, VPS33B, PRAMEF11, DOK2,
RIT2, ARMH3, UBAC1, VTCN1
